Organism: Mus musculus (genes given as human orthologs)
Source: Harmonizome dataset GEO Signatures of Differentially Expressed Genes for Transcription Factor Perturbations
Set type: transcription factor perturbation
Association: gene-transcription factor associations by differential expression of gene following perturbation of transcription factor
Measurement: gene expression by microarray

Increased expression (125):
- FMOD (fibromodulin)
- PDGFD (platelet derived growth factor D)
- SCN7A (sodium voltage-gated channel alpha subunit 7)
- LHX6 (LIM homeobox 6)
- GCC2 (GRIP and coiled-coil domain containing 2)
- LAX1 (lymphocyte transmembrane adaptor 1)
- NOL9 (nucleolar protein 9)
- RAB18 (RAB18, member RAS oncogene family)
- G3BP2 (G3BP stress granule assembly factor 2)
- RRM1 (ribonucleotide reductase catalytic subunit M1)
- ANGPT2 (angiopoietin 2)
- MEF2C (myocyte enhancer factor 2C)
- EPM2AIP1 (EPM2A interacting protein 1)
- CACNB2 (calcium voltage-gated channel auxiliary subunit beta 2)
- SRSF2 (serine and arginine rich splicing factor 2)
- MBOAT2 (membrane bound glycerophospholipid O-acyltransferase 2)
- IER5 (immediate early response 5)
- MAGT1 (magnesium transporter 1)
- PIK3R1 (phosphoinositide-3-kinase regulatory subunit 1)
- UBE2D2 (ubiquitin conjugating enzyme E2 D2)
- EGR1 (early growth response 1)
- ZC3HAV1L (ZC3HAV1 like)
- CXCR3 (C-X-C motif chemokine receptor 3)
- PTPRCAP (protein tyrosine phosphatase receptor type C associated protein)
- HTR2C (5-hydroxytryptamine receptor 2C)
- GPC6 (glypican 6)
- FOXC1 (forkhead box C1)
- ZNF616 (zinc finger protein 616)
- WLS (Wnt ligand secretion mediator)
- CCND2 (cyclin D2)
- CRLF3 (cytokine receptor like factor 3)
- PCBP2 (poly(rC) binding protein 2)
- ESD (esterase D)
- PLK2 (polo like kinase 2)
- FOXRED2 (FAD dependent oxidoreductase domain containing 2)
- SP100 (SP100 nuclear body protein)
- FKBP6 (FKBP prolyl isomerase family member 6 (inactive))
- ITGA8 (integrin subunit alpha 8)
- CADM1 (cell adhesion molecule 1)
- MAP4K5 (mitogen-activated protein kinase kinase kinase kinase 5)
- PPHLN1 (periphilin 1)
- RNF157 (ring finger protein 157)
- PLS3 (plastin 3)
- KRTAP12-1 (keratin associated protein 12-1)
- HLA-DMA (major histocompatibility complex, class II, DM alpha)
- MEPCE (methylphosphate capping enzyme)
- CYTH1 (cytohesin 1)
- BZW1 (basic leucine zipper and W2 domains 1)
- NKG7 (natural killer cell granule protein 7)
- CCN1 (cellular communication network factor 1)
- CD247 (CD247 molecule)
- TRIM8 (tripartite motif containing 8)
- TXK (TXK tyrosine kinase)
- CXXC1 (CXXC finger protein 1)
- RPS29 (ribosomal protein S29)
- TUBB4A (tubulin beta 4A class IVa)
- CD4 (CD4 molecule)
- UBE2D3 (ubiquitin conjugating enzyme E2 D3)
- MTSS2 (MTSS I-BAR domain containing 2)
- RYBP (RING1 and YY1 binding protein)
- ADAM10 (ADAM metallopeptidase domain 10)
- STAT4 (signal transducer and activator of transcription 4)
- FBXO21 (F-box protein 21)
- HABP4 (hyaluronan binding protein 4)
- ANAPC5 (anaphase promoting complex subunit 5)
- PHEX (phosphate regulating endopeptidase X-linked)
- WDR6 (WD repeat domain 6)
- TFPI (tissue factor pathway inhibitor)
- IRGM (immunity related GTPase M)
- MARCO (macrophage receptor with collagenous structure)
- ADAMTS12 (ADAM metallopeptidase with thrombospondin type 1 motif 12)
- ARL5B (ARF like GTPase 5B)
- PLK4 (polo like kinase 4)
- RHOBTB1 (Rho related BTB domain containing 1)
- ADRB3 (adrenoceptor beta 3)
- MTMR1 (myotubularin related protein 1)
- IFI16 (interferon gamma inducible protein 16)
- DKK3 (dickkopf Wnt signaling pathway inhibitor 3)
- BDKRB2 (bradykinin receptor B2)
- COL12A1 (collagen type XII alpha 1 chain)
- SLC27A3 (solute carrier family 27 member 3)
- TRAF3IP3 (TRAF3 interacting protein 3)
- CRKL (CRK like proto-oncogene, adaptor protein)
- CIRBP (cold inducible RNA binding protein)
- ITSN1 (intersectin 1)
- POM121L12 (POM121 transmembrane nucleoporin like 12)
- ST3GAL4 (ST3 beta-galactoside alpha-2,3-sialyltransferase 4)
- OTUD1 (OTU deubiquitinase 1)
- DPP8 (dipeptidyl peptidase 8)
- TMEM64 (transmembrane protein 64)
- FAM107B (family with sequence similarity 107 member B)
- FZD7 (frizzled class receptor 7)
- SOX4 (SRY-box transcription factor 4)
- IL7R (interleukin 7 receptor)
- CD5 (CD5 molecule)
- N4BP2L2 (NEDD4 binding protein 2 like 2)
- CTDSP2 (CTD small phosphatase 2)
- KHDRBS1 (KH RNA binding domain containing, signal transduction associated 1)
- UBAC2 (UBA domain containing 2)
- HSPA9 (heat shock protein family A (Hsp70) member 9)
- GARIN5A (golgi associated RAB2 interactor 5A)
- IL17D (interleukin 17D)
- PHKA1 (phosphorylase kinase regulatory subunit alpha 1)
- FAM114A1 (family with sequence similarity 114 member A1)
- RASGRP1 (RAS guanyl releasing protein 1)
- UGCG (UDP-glucose ceramide glucosyltransferase)
- BCL2 (BCL2 apoptosis regulator)
- MIER1 (MIER1 transcriptional regulator)
- PHKA2 (phosphorylase kinase regulatory subunit alpha 2)
- XIAP (X-linked inhibitor of apoptosis)
- HERC6 (HECT and RLD domain containing E3 ubiquitin protein ligase family member 6)
- RND3 (Rho family GTPase 3)
- EMCN (endomucin)
- POU2AF1 (POU class 2 homeobox associating factor 1)
- SLC6A6 (solute carrier family 6 member 6)
- NECTIN3 (nectin cell adhesion molecule 3)
- HLA-A (major histocompatibility complex, class I, A)
- MBTPS1 (membrane bound transcription factor peptidase, site 1)
- FUT8 (fucosyltransferase 8)
- ODF2 (outer dense fiber of sperm tails 2)
- PHF3 (PHD finger protein 3)
- STEAP3 (STEAP3 metalloreductase)
- C11orf87 (chromosome 11 open reading frame 87)
- API5 (apoptosis inhibitor 5)
- EIF4A1 (eukaryotic translation initiation factor 4A1)

Decreased expression (227):
DDX3Y, UTY, SYNJ2BP, CILK1, SRR, LUC7L, TMPRSS2, TRABD, IP6K2, B3GALNT1, UBA5, VWA3A, NEDD4L, C2CD2, NAMPT, CHKB, RREB1, MLEC, MVD, ZSWIM6, LMNA, TSPAN11, SGIP1, CTSH, CRELD2,
HPS3, TXN, RABEPK, SAMSN1, DBNDD2, GNAZ, MAT2A, RBM39, CCDC141, RHPN2, RALA, CRIPTO, PURG, PPM1H, HAX1, ANKRD33B, KMT5B, ARHGEF25, LRCH3, DUSP3, BST1, STMN2, RASSF2, ARFGAP3, TP53,
ZNF606, PCBP4, PIGL, PRRG1, H2BC4, CENPT, KANK3, FAM168A, ABHD5, MAP3K8, BRD8, RAPH1, CCDC120, RNF141, ANKRD16, KLHL5, TMEM14C, CCNL1, STRAP, TDRD3, IGHM, NEURL4, TCIRG1, H1-2, TMEM132A,
KCTD18, MALAT1, USP32, WDR12, STX5, RBM33, WHR1, B3GNT7, ANKRD54, NPC2, USP8, SNHG7, H2BC9, H4C4, EMC7, PTOV1, NOP16, GAS2L1, CNOT3, SENP2, MFAP5, KLC4, MTG2, FAM114A2, EIF5B,
CCDC71L, CCR1, FOXN2, RBPMS, ATP6AP2, B3GAT3, KMT5A, C4B, KLHDC4, NUCB2, AP2A2, NAP1L1, MTMR3, RAB4A, LRRFIP2, GNL3L, EPS8L1, DDX39B, DPP4, DEDD2, NOL8, EGR2, MAP3K10, VNN1, RNMT,
ST7L, NFYB, TCEANC2, RGS7BP, RAB12, KCNQ1OT1, COL7A1, KCNJ15, SC5D, TWF1, PIKFYVE, BAP1, PTP4A2, PGD, STC2, TMEM219, TRIM39, MAFK, UBE2A, RAB6A, TMEM230, THOC1, ASB13, CCDC22, ACBD6,
CPNE9, IGFBP6, XPNPEP3, EGFL7, KIFC2, GSK3B, SPHK1, DIAPH1, NXF1, CCT3, UBE3C, EIF3A, LAT2, RCAN2, SLC22A15, UBE3A, ERCC5, KLF10, GPKOW, ZC3H7A, SCN3B, LIN7C, FRS2, PAK3, ARF4,
ZNF106, PIK3C2A, DDX19A, GLE1, TNKS, CD3G, HUS1, MEIS2, SRCAP, BROX, PPP3CB, TRPM7, TMEM38A, GEM, UBE2I, DPY19L3, LIPA, NUDT16L1, LIMS1, PRSS23, KCNQ2, LRRC17, SNRPD3, ARCN1, ZDHHC17,
HNRNPA1, USP24, MAFB, CLNS1A, IDUA, COL4A6, IKZF1, BLMH, FMR1, EDN3, NR3C1, PEX11B, IL12A, GBP3, SDF4, TAP1, SLC60A1, CTSW, ARFGEF2, ARHGAP29, PPP1CA, LTBP3, GHR, RBBP4, TCF3,
CDC42, KIDINS220

Gene list: creb1_22108299_lung_lof_mouse_gpl1261_gds3660
Study: GDS3660
Link: http://www.ncbi.nlm.nih.gov/geo/query/acc.cgi?acc=GDS3660
